Organism: Homo sapiens
Source: Harmonizome dataset NIBR DRUG-seq U2OS MoA Box Gene Expression Profiles
Set type: drug perturbation
Association: gene-drug perturbation associations by differential expression of gene following drug perturbation
Measurement: gene expression by RNA-seq

Increased expression (312):
KISS1, ATP6V0B, SDC4, MT2A, SERPINB2, HMGA1, TGM2, TIMP1, PLAUR, MMP9, HRNR, TM4SF1, RHOC, UPP1, FAU, SACK1A, PFN1, ID3, ALPL, SSR3, EFHD2, MFSD2B, C6orf58, SPHK1, CD63,
PLEC, NEDD4L, CXCL8, VGF, CDC20, ITPA, MAP2K3, IL1A, RNF145, IER3, AUP1, MRPL52, MAPKAPK3, TMEM158, NR4A3, SAA2, FXYD5, SPNS1, TNIP1, ARPC4-TTLL3, ESM1, PHC2, IL24, UBA52, LINC02762,
RPLP2, RPS9, MYEOV, NR4A1, SSR4, GUK1, SMAGP, SURF4, SELENOM, LAMC2, RPL18A, RANGAP1, TMEM147, RHOF, AVPI1, KCNMA1, SEMA7A, SYTL3, CD59, RPL23, TIMM13, CCL3, NOP16, CIB1, ARHGAP22,
SNU13, SPRR2D, LSM7, LRRC8A, PSMD2, SLC3A2, PPP1R14B, CXCL3, TMEM205, GSTO1, MYDGF, SLC25A37, TNF, BCL2A1, NME1, APRT, ETV4, IL32, RPS15, NLRP3, SLAMF9, CLMB, RPL28, PPIF, IL4I1,
PRR9, TSPO, CSNK1E, SH3BGRL3, ITGB5, OSBP2, PSMB3, TRAF4, ZNRD2, ARC, GRAMD1B, PPP1R18, ARPC1B, CIAO2B, BIK, TMBIM6, FOSL1, CCL20, EXTL3, RPS19BP1, CSF2, EXOSC4, TRAF1, RPLP1, PSMG3,
BOLA2B, ZNHIT1, ANTXR2, EPHA2, PES1, SH2D5, SLCO4A1, CLIC1, RPS2, RPS5, HLA-E, EIF5AL1, FOXD1, INSC, NHP2, PPIB, SLC20A1, HTN1, RPS10, SLC52A2, IFITM3, PLAU, SCAMP3, EIF4EBP1, AP2S1,
KIFC3, BCAP31, SEC61A1, SLC39A13, AGTRAP, PHLDA2, PDLIM4, HGS, GADD45GIP1, RPL19, SNRPB, PPP1R15A, RPL8, TMEM132A, SCG5, TMEM208, YRDC, GRINA, PSMB7, KRT6A, RPL35, COX5B, PRMT1, MRPS34, LRP10,
KRT18, DUSP2, SLC25A22, TAPBP, VASP, GLIPR1, QSOX1, MAFF, CTTN, SLC25A19, PPY, DOCK4, EIF3G, UBALD2, NFKB2, PRDM1, RPL38, IFRD2, SERPINA1, SERF2, IL11, PFDN2, IMP4, EMP3, CTSS,
ZNF593, MCRIP1, WWC1, FOSB, SCO2, PI3, TPD52L2, KLRC3, PQBP1, AMPD2, CTSB, RPS21, CD40, PLOD3, TOMM34, RRP12, VGLL4, MMP14, TMED3, POLR2F, PPM1F, TGFB1, MEAK7, RPL37, NTRK1,
GRWD1, CASP4, MDFI, ISG20, S100A9, TRPM2, CD44, DUSP5, RPL15, TNFRSF12A, MRPL41, DAD1, DCLK1, PTPN7, CD82, PXDN, NDUFB9, OCIAD2, GPR176, NECTIN2, TSPAN4, BTG1, ROBO4, SNRPD2, GPR3,
MGAT5, COL22A1, EIF4A1, COMMD5, ELOVL1, ZC3H12A, PHB2, ZFAND2A, PCDH1, PTTG1, DEFB103B, TIMM10, RNF181, PLPP2, DVL1, EEF1AKMT4, ABHD2, RNASEH2A, CAPN2, RRAD, ATG101, TMSB10, EFR3B, SLC7A5, SYNE3,
RPSA, WDR74, HLA-A, AGO2, LSMEM1, PHF5A, TOMM40, RELB, YIF1A, MRPS2, ANO9, MMP3, MVP, RPS10-NUDT3, LAPTM5, RHOG, OLAH, TRIB1, ITGA3, UBB, AREG, RNASEK, TEAD4, CEBPB, IER2,
KCNH8, MCL1, KLF16, RAC2, IL23A, RAB35, DHX37, SYNGR2, EVA1A, COX8A, APOE, NOP10

Decreased expression (300):
TPM1 DHRS2 MAGED1 TMSB4X CPA4 CRYAB CLPTM1L PCLO PDLIM1 HSPA1A CLU TNNI3 EDN2 GSTM4 UBE2C TYMS KRT80 JUND GLIPR2 EHD2 FTL BEX3 SNAPC1 PCLAF RRM2
FADS2 GABARAP TOP2A SCD HAPLN1 HSPB1 MXD3 MDK NDN FDXR COL1A1 CNN1 LOXL4 MMP24 MCAM GNAS TRIM16 GADD45B EEF1A2 ELAVL1 FHL2 GSN CALB2 SPARC FZD2
TK1 NPPB ERG28 S100A10 AP1M2 SSC4D PHGDH JPT1 CLIC3 IMPA2 MCM3 ARHGEF40 SH3D19 UGP2 TMEM37 AMIGO2 STMN1 PMEPA1 P4HTM C1QL1 CCDC85B UCP2 SERPINE1 CNN3 CSDC2
FDFT1 REXO2 DDIT4 CYB5A FEN1 IDH2 DNMT1 ROGDI TRIR CNPY4 MAGED4B SMIM29 PDXK PAFAH1B3 CD70 CDCA3 MYL6 ZNF404 MTA3 BMP4 CENPM NPPC DHCR7 CDC6 TNNT2
SDC3 SMAD6 APLP1 TMEM14A KRT81 TUFT1 NF2 PLCXD1 TEAD2 EEF1A1 CALM2 FOXS1 IFT22 NTPCR ESYT1 GINS2 SLC2A4RG MVK ANXA10 METRNL ADGRB2 LAMA5 MUSK C1orf198 STAT1
ITGB4 HCFC1R1 SLC22A17 CALM1 LMCD1 CARHSP1 RABAC1 AKIP1 IGFBP6 FSTL1 MCM6 SYTL1 PGM1 RPS27L TEDC2 ACKR3 KRT8 LHPP ALDH3B1 SERPINH1 ANKRD2 PRAME LMBR1 MELK COL8A1
NONO TIMP3 ZKSCAN2 RAB32 POLR1A TPT1 SACK1D DOK7 MTHFD2 LOXL1 RASSF7 HMGB2 TMEM106C NINJ1 SERPINB6 HSD17B4 RHOBTB3 LIMS2 SNRPN ALPP PCNA A1BG TPGS2 RAB11FIP1 NXN
MOV10 DNASE2 FBXO5 DDAH2 ATP5IF1 PYGO2 F2R GAMT LRRC37B ZCCHC10 CDK1 MT1E HNRNPA2B1 NIPSNAP1 APOL1 PLCD1 CKAP5 FXYD6-FXYD2 UBL4A DIS3L NTM AKR7A2 CADM3 RPL7 METRN
SAC3D1 SYNGR1 GLS2 GRHPR CBX1 ARL6IP1 IAH1 PRRT3 ARF6 PDZD2 TCP11L1 ARL4D MAP1B KANK2 TUBB NEURL1B WNT11 HNRNPD PFDN1 P4HA2 SRP14 PTMA RUNX2 MAGEA1 MSL1
HNRNPF CDKN2C RBM3 CISD2 TIAM2 KPNA2 NQO1 CDKN3 ID1 SOX4 DNAJB1 DKK3 SEPTIN8 SRI WNT6 CCDC12 NOTCH3 ACYP2 SUPT16H TLCD4 MAB21L4 HNRNPM TUBG1 TP53I3 SPG21
NACA SURF1 APLP2 RTN4R SEPTIN2 HDGFL2 RABL2A C1orf53 GP6 MKI67 ADORA2A CYFIP1 SUMO2 DAAM2 MARCKSL1 PIKFYVE TRIM3 PODNL1 ECH1 HRCT1 TUBB2B SCHIP1 SOX18 HNRNPDL SLC12A7
SERTAD4 RNF187 TFDP1 ST13 NRSN2 TRIM37 NMT2 PPIC CKAP4 PDLIM2 ANXA1 USP22 BAIAP2 NCOR1 PCYT2 ASF1B RING1 COMMD2 CXCL14 KIAA0930 ACSS2 CDC45 SHMT1 SLC29A4 THEM6

Set: AD-58-PW17_10uM
Dose=10uM, Epothilone B, Apoptosis Inducers;Microtubule-Stabilizing Agents;Antimitotic Drugs targeting TUBB (Novartis, 448013)
Link: https://pubchem.ncbi.nlm.nih.gov/compound/448013
